Set: MGS453 Human male age18to26y vast lat 48h limb suspension v control GSE21496
Species: Homo sapiens
Database: Enrichr library SysMyo Muscle Gene Sets
Study: GSE21496
Set type: genes differentially expressed in disease samples or models against controls
Resource: http://sys-myo.rhcloud.com/

Up-regulated or higher (6):
- ARRDC2 (arrestin domain containing 2)
- DUSP6 (dual specificity phosphatase 6)
- ITGA6 (integrin subunit alpha 6)
- OIP5 (Opa interacting protein 5)
- SMCO4 (single-pass membrane protein with coiled-coil domains 4)
- USP3 (ubiquitin specific peptidase 3)
